BST2 OE human GSE50002 sample 1651
Homo sapiens, Enrichr library Gene Perturbations from GEO

Study: GSE50002
Set type: genes differentially expressed after knockdown, knockout, mutation or overexpression of the named gene
Resource: http://www.ncbi.nlm.nih.gov/geo/

Up-regulated or higher (386):
1110008L16RIK, 1810010H24RIK, 1810011O10RIK, 2610008E11RIK, 4933426M11RIK, 5430419D17RIK, 8430408G22RIK, A4GALT, ABAT, ABCA2, ABCD1, ABHD1, ABHD4, ACOT2, ACSF2, ADAMTS13, ADH1A, ADHFE1, AGT, ALDH2, ALDH6A1, ALG12, ALG2, ANGPTL7, ANPEP,
ANTXR1, ANXA8, APOD, APOF, ARFGAP3, ARG1, ARHGEF25, ARRDC2, ATF3, ATG13, ATG2A, ATOSA, ATP2B4, BBS9, BC005685, BCAS3, BCKDHA, BMPR1B, BTG1, BTG2, C12orf57, CACNB3, CALCOCO1, CAMK2N1, CASTOR2,
CATSPERD, CBX4, CCDC186, CCL5, CCPG1, CDC42EP4, CDC42EP5, CDKN1A, CEACAM1, CHAC1, CHRDL2, CISH, CLIP3, COG5, CPQ, CREBRF, CREG1, CTDSP2, CTSA, CTSL, CTXN1, CXCL1, CXCL10, CXCL15, CXCL2,
CYP27A1, CYP2B10, DAGLA, DAPK1, DAPP1, DBP, DDIT4, DENND5A, DEPTOR, DGKA, DHTKD1, DNAAF6, DNAJB9, DUSP1, DYRK1B, E230019M04RIK, ECHDC3, EDEM2, EGR1, EGR2, ENTPD3, EPPIN, ERN1, ERO1B, FAH,
FAM114A1, FBLN2, FBXL20, FBXO31, FBXO36, FCGRT, FGFR3, FGFRL1, FGG, FIRRE, FMO1, FOS, FOSB, FOXN3, FOXO1, FZD2, FZD7, GAA, GABARAPL1, GALNT7, GATD1, GDPD3, GDPD5, GGT1, GLRB,
GM10768, GM2A, GM5089, GM5595, GM839, GNAO1, GNE, GNG2, GNPDA2, GPC4, GPR146, GPR173, GPR75, GRAMD1A, GSAP, GSTM1, GSTM7, GSTT3, H1-0, H1-2, H1-3, H2-K1, H2-M1, H2AC6, H2BC8,
HAVCR2, HBA-A1, HERPUD1, HIST2H3C2, HP, I830012O16RIK, IER3, IFIT3, IGFBP5, IL1R1, IL33R, IL6ST, INMT, INPP1, INPP5K, INSR, IP6K2, IRAK2, IRF1, IRF4, IRS1, ITGBL1, IZUMO4, JARID2, JUP,
KAT6B, KCNIP3, KDM7A, KLF15, KLF9, KLHL24, KRT4, LAMB1, LBP, LDAF1, LGALS3BP, LGI3, LINCPINT, LIPA, LIPE, LIX1L, LPIN1, LRG1, LRP1, LRP4, LRRC61, LY6E, LY96, MAF1, MAP1LC3B,
MAPK1IP1, MAST3, MAST4, MCEE, MEF2D, METTL27, METTL7A3, MIR181B-1, MIR192, MIR22, MIR26A-2, MIR27A, MIRLET7C-2, MME, MMP11, MOCS1, MPV17L, MRGPRB4, MRPS21, MSRB2, MXD4, MXRA8, MYLIP, NAB2, NAGLU,
NARF, NBR1, NDRG2, NEDD9, NFKBIA, NFKBIE, NFKBIZ, NIPAL3, NPDC1, NPNT, NPY, NR4A1, NR4A2, NRBP2, NRIP3, NSUN3, NT5E, NUPR1, OBP2A, OGN, OLFML3, OLFR1372-PS1, OLFR1382, OLFR316, OMD,
ORAI3, P4HA3, PARD6G, PBX1, PCMTD1, PCMTD2, PCOLCE, PCX, PDCD4, PDGFC, PDIA5, PDK2, PEX1, PHF11A, PHF21A, PHLDA1, PHYHD1, PIM3, PINK1, PIR, PLA2G6, PLIN3, PNPLA2, PNRC1, POF1B,
POLD4, POLR1HASP, POLR3GL, POR, PPIL6, PPP1R9A, PRL3C1, PRR13, PRSS8, PRXL2A, PXMP4, PYHIN1, RAB2B, RAB3IL1, RAB6B, RAC3, RARRES1, RBL2, RDH18-PS, REEP6, RGS11, RHOB, RHOU, RNF5, RORC,
RSAD2, RSRP1, SAP25, SCARF2, SCNN1A, SEC14L4, SELENBP1, SELENBP2, SEMA3F, SERINC5, SESN1, SESN3, SFXN3, SHROOM1, SIKE1, SLC15A2, SLC17A5, SLC31A2, SLC36A1, SLC43A2, SLC68A1, SLC6A9, SLC7A7, SLC8B1, SMARCA2,
SMIM14, SMPD1, SORBS3, SORD, SOX4, SP100, SQSTM1, SSXB3, STAT5A, STRA6, STX5, SULF2, SULT1A1, SYT7, SYVN1, TAFAZZIN, TCN2, TCP11L2, TEAD2, TGFB2, TICAM1, TM6SF2, TMEM176A, TNFSF10, TOB1,
TPP1, TPRA1, TRIM2, TRIM30A, TRP53INP1, TRP53INP2, TRPM4, TTC38, TXNIP, UBXN6, ULK1, ULK2, UPRT, VEGFD, VMN2R14, VWA5A, WDR45, WDR81, WIPI1, XBP1, YPEL2, YPEL3, YPEL5, ZC2HC1C, ZCCHC24,
ZDHHC1, ZFP229, ZFP35, ZFP358, ZFP36, ZFP36L1, ZFP57, ZFP949, ZFYVE1, ZNF25, ZNF750

Down-regulated or lower (214):
2010002M12RIK, 2310042E22RIK, 2310067E19RIK, 2810417H13RIK, 3110082I17RIK, 4921509C19RIK, ABCB1B, AGPS, ARL6IP6, ASPM, ATAD2, ATAD5, ATM, B930036N10RIK, BIRC5, BRCA1, BRIP1, BRMS1, BTBD10, C330027C09RIK, CALCA, CAMKK1, CASP8AP2, CAVIN2, CCDC138,
CCDC25, CCNB1IP1, CCNE2, CCNYL1, CD52, CDC6, CDC7, CDCA5, CDCA8, CDT1, CEBPA, CEMIP2, CENPI, CENPK, CENPP, CENPQ, CENPW, CEP192, CHAF1A, CHCHD4, CITED1, CLDN1, CLSPN, CNGA1, CPS1,
CRIPTO, D030028M11RIK, D030056L22RIK, D17H6S56E-5, D4ERTD617E, DDIAS, DEPDC1, DEPDC7, DHFR, DIAPH3, DNA2, DOCK8, DSCC1, DTL, DUSP10, ELMOD1, ESCO2, ETAA1, EXO1, EXOSC2, FAM111A, FANCA, FANCB, FANCD2, FANCM,
FASTKD2, FBXO11, FBXO48, FBXO5, FIGNL1, GBP6, GEMIN6, GEN1, GINS1, GM10081, GM4027, GON4L, HASPIN, HAUS1, HAUS6, HELLS, HERC6, HIGD1A, HIRIP3, HMMR, HSD3B5, IFI27, IFIT1, INCENP, ITGB3,
KIF15, KIF18A, KIF23, KNL1, KRT15, KRT19, KRT6A, LBR, LNP, LONRF3, MACC1, MAD1L1, MCM10, MCM2, MCM4, MCM8, MDN1, MELK, MGA, MINDY3, MIR196A-1, MIS18A, MMS22L, NCAPG, NCAPG2,
NDUFB2, NEK2, NETO2, NR1H5P, NRBF2, NUP107, NUP43, OLFR1148, OLFR1302, OLFR1331, OLFR1463, OLFR324, OLFR603, OLFR775, ORC1, ORM1, ORMDL1, P4HA2, PADI1, PDSS1, PHF11C, PLAC8, PNMA3, POLA1, POLE2,
POLH, POLQ, POLR2D, POLR3F, PPBP, PRADC1, PRIM1, PSD4, RAD51, RAD51AP1, RAD54L, RANGAP1, RFC3, RNASEH2B, RNF121, RNU3A, RS5-8S1, S100A3, SCARNA17, SGO1, SKINT8, SLBP, SLFN9, SMC2, SNORA19,
SNORA33, SNORA69, SNORA75, SNORD22, SNORD42B, SNRPA1, SPC25, SQLE, SSNA1, SSX2IP, STAT1, STEAP1, SULT1E1, SVS3A, TACC3, TEX30, TIMCC, TIMM8A1, TIPIN, TMEM54, TMEM97, TRIP13, TSEN15, TSTD3P, UCHL5,
UHRF1, USP37, VMN1R48, VMN2R112, VMN2R86, WDHD1, WDR76, WFDC12, ZFP111, ZFP420, ZFP626, ZFP961, ZMYND19, ZNF697
